Gene set: estradiol 5757 mouse GSE2889 sample 3609
Species: Mus musculus
Database: Enrichr library Drug Perturbations from GEO
Study: GSE2889
Set type: genes differentially expressed after treatment with a drug or compound
Resource: http://www.ncbi.nlm.nih.gov/geo/

Up-regulated or higher (167):
1200015M12Rik 1200016E24RIK 2700079J08Rik 3930401B19Rik Abcg1 Actb Actg1 Apobec3 Apoe Arhgdia Arpc2 Atp5f1a Atp5f1d AW112010 B2m BC094435 Bccip Bud31 C1qa C1qc Capza2 Cbr2 Ccl25 Cd3g Cd74
Cnot3 Cox19 Cox7a2l Crip3 Csnk1g2 Cst3 Ctsc Ctsl Cxcl12 Cyba Cyc1 Ddit4 Ddost Dntt E430024C06RIK Eef1a1 Eef1g Eef2 Eif5a Erdr1x Fau Fcgbp Fth1 Gas6 Gcsh
Gm10335 Gm10709 Gm16374 Gm5526 Gm5805 Gm8225 Gpank1 Gpi1 Grn H2-Aa H2-Ab1 H2-D1 H2-Eb1 H2-K1 H2-L H2-Q7 H2-T23 H2ac23 Hectd1 Hgs Hnrnpul1 Ifi30 Ifngr1 Igkj1 Irf7
Jchain Lamp1 Lamtor1 Laptm4a Larp4b Lgals3 Limd2 LOC100503055 LOC100504949 LOC665506 Lpl Lsm7 Mgst2 Psap Myb Ndufa13 Ndufs6 Npc2 Oaz1 Pfn1 Plac8 Polr2l Ppia Prss16 Psmb2
Ptma Ptpn18 Ptprc Rbx1 Rere Rpl10 Rpl10a Rpl17-ps10 Rpl19 Rpl23 Rpl23a Rpl26 Rpl28 Rpl31-ps12 Rpl31-ps17 Rpl37a Rpl38 Rpl4 Rpl5 Rpl6 Rpl7 Rpl7a Rpl8 Rplp2 Rps14
Rps15 Rps16-ps2 Rps17 Rps18-ps6 Rps2 Rps21 Rps26 Rps28 Rps4x Rps5 Rps6-ps4 Rpsa Scd1 Scgb1b27 Scgb2b27 Selenop Selenow Septin9 Serinc3 Shisa5 Slc38a1 Snx17 Spint2 Sprr2a1 Mucl2
Stmn1 Thy1 Tma7 Tmbim6 Tmsb10 Tmsb4x Tpt1 Trav9d-3 Tsc22d3 Tuba1b Ubb-ps Uba52 Ucp1 Usp18 Vdac2 Wasf2 Zfp36l2

Down-regulated or lower (433):
A630038E17Rik, Ablim1, Ccr9, Actl6a, Actn4, Actr3, Adcy6, Ahsa1, AI504432, Akirin1, Akr1b1, Ankrd10, Anp32b, Anp32e, Ap1b1, Ap3s1, Api5, Arid1a, Arl6ip1, Arl6ip5, Arpc3, Asf1b, Atad2b, Atl2, Atp5f1b,
Atp5mc1, Atp5mj, Atp5mk, Atp5pd, Atp5pf, Atp6v1f, Atp6v1g1, B230219D22Rik, Banf1, Bcap31, Bcl11b, Cacybp, Calm2, Capza1, Ccnd3, Ccng2, Ccnl1, Cct3, Cct6a, Cct8, Cd24a, Cd52, Cd8a, Cdc42, Cdca7,
Cdk2, Cdk2ap1, Cetn3, Chchd1, Chic2, Chordc1, Chtop, Cks1b, Cks2, Clic1, Clk1, Clta, Cmpk1, Cnot1, Cnot6, Cop1, Copa, Cops3, Cox4i1, Cox6c, Cpne1, Cpsf7, Csnk2b, Csrp1, Cstf3,
Ctnnb1, Ctss, Cyb5a, Dars1, Dbi, Dck, Ddx5, Dek, Depdc1a, Dhx15, Dmac1, Dnai4, Dnaja1, Dnajb1, Dnajb9, Dnajc15, Dock2, Dusp11, Dut, Dynll1, Dynlrb1, Edf1, Eef1b2, Eef1e1, Eif1b,
Eif3d, Eif3e, Eif3f, Eif4a1, Eif5, Elavl1, Elob, Ets2, Ezh2, Fabp5, Fam117a, Fam120a, Fam76b, Fbl, Fbxl12, Fdps, Fh1, Fkbp1a, Fkbp3, G3bp1, Gabarapl2, Gapdh, Gbp8, Gimap6, Cycs,
Gm10268, Gm10269, Gm11847, Gm12191, Gm13430, Gm2710, Gm3150, Gm5643, Gm6402, Gm6788, Gmnn, Gnai3, Gnb2, Gpbp1, Gtf2h4, H2ax, H2az1, H2az2, H3f3a, H3f3b, H3f5, Hat1, Hbb-b1, Hdac1, Hdac2,
Hdac7, Hells, Hibadh, Higd2a, Hint1, Hmgb1, Hmgb2, Hmgcs1, Hmgn1, Hmgn2-ps1, Hnrnpa2b1, Hnrnpa3, Hnrnpab, Hnrnpd, Hnrnpf, Hnrnph1, Hnrnph2, Hnrnpu, Hpcal1, Hprt1, Hsp90aa1, Hsp90ab1, Hspa8, Hspd1, Hsph1,
Idi1, Immp1l, Ints11, Ipo7, Itk, Ivns1abp, Jund, Kdg4, Kif22, Klhl9, Kpna2, Krt18, Lamtor5, Lbr, LOC100044627, LOC381765, Lyz2, Mad2l1, Magoh, Mast3, Mat2b, Matr3, Maz, Mcm2, Mcm6,
Mcm7, Med10, Med30, Mien1, Mki67, Mmadhc, Mns1, Mob1a, Mob4, Morf4l1-ps1, Morf4l2, Mrfap1, Mrpl18, Mrpl24, Mrpl30, Mrpl32, Mrps14, Mrto4, Msh6, Msn, Mterf3, Myl12a, Myl6, Naca, Nap1l1,
Nars1, Ncaph, Ndufb4, Ndufb6, Ndufb9, Ndufc2, Ndufs5, Nedd8, Nfatc3, Nop10, Npm1, Nptn, Nsfl1c, Nudt21, Nudt5, Nup107, Nup153, Nusap1, Nutf2, Nxf1, Ociad1, Oga, Oser1, Ostc, Pabpc1,
Paip2, Pank3, Park7, Pbdc1, Pbk, Pbrm1, Pcbp1, Pclaf, Pcna, Pdcd10, Pdcl, Pds5a, Pfdn6, Phpt1, Pitpna, Plgrkt, Polr1h, Polr2i, Polr2k, Ppid, Ppp1ca, Ppp1cb, Ppp1r8, Prc1, Prkar1a,
Prmt1, Prpf8, Psenen, Psma2, Psma7, Psmb4, Psmb7, Psmc2, Psmc3, Psmc4, RAB1, Rac2, Rack1, Rag1, Rag2, Ran, Rap1a, Rap1b, Rassf1, Rbbp7, Rbm38, Rbm7, Rchy1, Rgcc, Rgs14,
Rhoa, Rhoh, Rmnd5a, Rnasek, Rnf145, Rnf44, Rpa3, Rpl12, Rpl13a, Rpl14-ps1, Rpl17-ps9, Rpl21, Rpl22, Rpl27, Rpl27a, Rpl34, Rpl35a, Rpl36, Rpl36a, Rpl36al, Rpl37rt, Rpl39, Rps10, Rps11, Rps12, Rps15a,
Rps23, Rps24, Rps25, Rps27a, Rps27l, Rps27rt, Rps3a1, Rps6-ps2, Rps7, Rps8, Rrm1, Rrm2, Rrp1, Rsrp1, Rtn4, S100a10, Sap18b, Sar1b, Satb1, Scd2, Selenof, Selenoh, Selenok, Sem1, Senp3,
Sla, Septin7, Sft2d1, Skp1, Slbp, Slc16a1, Slc38a2, Slfn2, Slirp, Smarcd2, Smc2, Smc4, Snrnp27, Snrpa, Snrpb, Snrpc, Snrpd1, Snrpe, Snrpg, Snu13, Spcs2, Spo11, Sqle, Srp14, Srrt,
Srsf1, Srsf11, Srsf2, Srsf3, Srsf5, Srsf6, Srsf7, St13, Stag2, Stip1, Stk38, Sub1, Sumo1, Sumo2, Swi5, Taf9, Tcea1, Tcf12, Tfam, Tfdp1, Tipin, Tkt, Tmx1, Tnks2, Tomm20,
Tomm5, Top1, Top2a, Topbp1, Tra2b, Trat1, Trim28, Trim59, Trp53inp1, Tuba1a, Txn1, U2af1, U2af2, Uba2, Ubald2, Ube2d3, Ube2e1, Uchl3, Ucp2, Uqcrc2, Uqcrh, Vbp1, Vdac3, Wbp11, Xlr4c,
Xpo1, Xrcc6, Xtbd1, Ywhae, Ywhah, Zfp955a, Zranb2
